ZNF285
Homo sapiens, CM4AI KOLF21J CRISPRi Gene Perturbation Atlas, Harmonizome

Up-regulated genes (202):
AAR2, ABCA4, ABCA6, ABCB11, ABHD6, ACKR3, ADAT2, ADRA1B, AKAIN1, ANKRD62, ANKS4B, ANXA2R, APPBP2, AQP1, ARB2A, ARL13A, ARR3, ASB9, ASXL1, C10orf105, C11orf91, C1orf141, C20orf144, C3orf80, C4orf50,
C6, CACNG3, CAP1, CAPN14, CASP4, CCDC116, CCDC166, CCDC38, CCKAR, CCN4, CDKL1, CELA3B, CERKL, CETN3, CHI3L2, CHPF2, CHRFAM7A, CHRNA6, CIB3, CIMIP2C, CRHR1, CRTAM, CS, CSF1R, CXorf65,
DCDC1, DCN, DLX4, DNMT3B, DRD1, EGF, EI24, ENPP4, EPOP, EPX, ETV2, F7, FAM81B, FGF9, FGL1, FHOD1, FOXC2, FOXP3, GARIN4, GASK1A, GATA2, GBP6, GOLGA6B, GOLGA6D, GPR61,
GPR78, GPRC5D, GREM1, GRIA2, GSK3B, GSTM5, H2AZ2, HAPLN2, HELZ2, HLA-DQB1, HSD11B1, IFNE, IFT43, IL17REL, IL7R, INHA, INSM1, JAG2, KCNT1, KL, KLF2, KLHDC9, KLHL41, LAPTM5, LCNL1,
LHFPL7, LRRIQ3, MAB21L1, MAMDC4, MAP1LC3A, MAP3K7CL, MAS1, MB, MCOLN2, MEST, MEX3D, MOS, MPDU1, MS4A3, MSANTD5, MYBPHL, MYF6, MYL10, NCMAP, NDN, NEUROD2, NIFK, NLRP8, NOS2, NOTUM,
NRTN, OR13A1, OR13G1, OR2F1, OR7C1, OSR2, OSTN, PAGE4, PCDH8, PEX26, PGAP4, PLA2G2A, PLGLB1, PODN, POSTN, PPDPFL, PPP1R13B, PPP4R1, PRDM12, PRICKLE4, PRRX1, PRSS22, PTS, PVR, RAB28,
RABEPK, RANBP3L, RBKS, RHAG, RNPS1, RPL10, RPRM, RPS11, RPS9, RXFP2, SCN4B, SELENOH, SHQ1, SIX2, SIX3, SLC13A2, SLC22A7, SLC25A31, SLC30A4, SLC6A17, SLC6A20, SLFN14, SMIM22, SOST, SPATA31H1,
SPINT3, SQOR, SUGP1, TBC1D3I, TCHH, TINAG, TMEM212, TMEM225B, TMEM235, TMEM52B, TMOD4, TMPRSS4, TOR2A, TREX2, TRIM68, TRIML1, VPS9D1, VWA8, WNT16, WNT2, XPNPEP2, YWHAZ, ZDHHC1, ZKSCAN5, ZNF202,
ZNF396, ZSWIM2
